Gene set: LJP006 MCF7 3H-BMS-345541-0.37
Species: Homo sapiens
Database: Enrichr library LINCS L1000 Chem Pert
Set type: genes differentially expressed after treatment with a drug or compound
Resource: https://clue.io/

Up-regulated or higher (58):
- FN1 (fibronectin 1)
- PLEKHF2 (pleckstrin homology and FYVE domain containing 2)
- PUF60 (poly(U) binding splicing factor 60)
- LAPTM4B (lysosomal protein transmembrane 4 beta)
- UCHL1 (ubiquitin C-terminal hydrolase L1)
- A2M (alpha-2-macroglobulin)
- CDKN1C (cyclin dependent kinase inhibitor 1C)
- KLF5 (KLF transcription factor 5)
- TXNIP (thioredoxin interacting protein)
- PTGS1 (prostaglandin-endoperoxide synthase 1)
- G0S2 (G0/G1 switch 2)
- NR2F2 (nuclear receptor subfamily 2 group F member 2)
- GGH (gamma-glutamyl hydrolase)
- MARCKSL1 (MARCKS like 1)
- MDK (midkine)
- SLC19A2 (solute carrier family 19 member 2)
- SLC12A2 (solute carrier family 12 member 2)
- BCL2A1 (BCL2 related protein A1)
- PLEKHB1 (pleckstrin homology domain containing B1)
- ID1 (inhibitor of DNA binding 1)
- CXCL8 (C-X-C motif chemokine ligand 8)
- GMPR (guanosine monophosphate reductase)
- SFTPC (surfactant protein C)
- GSN (gelsolin)
- EPHB2 (EPH receptor B2)
- ANOS1 (anosmin 1)
- APLP2 (amyloid beta precursor like protein 2)
- NEFH (neurofilament heavy chain)
- CCN3 (cellular communication network factor 3)
- FOS (Fos proto-oncogene, AP-1 transcription factor subunit)
- LYZ (lysozyme)
- TUSC3 (tumor suppressor candidate 3)
- GATA6 (GATA binding protein 6)
- SCGB1A1 (secretoglobin family 1A member 1)
- PRG2 (proteoglycan 2, pro eosinophil major basic protein)
- PLA2G2A (phospholipase A2 group IIA)
- NBL1 (NBL1, DAN family BMP antagonist)
- ELOVL4 (ELOVL fatty acid elongase 4)
- SOX4 (SRY-box transcription factor 4)
- TSC22D1 (TSC22 domain family member 1)
- GPX2 (glutathione peroxidase 2)
- RTN1 (reticulon 1)
- LEF1 (lymphoid enhancer binding factor 1)
- ID4 (inhibitor of DNA binding 4)
- SYNGR3 (synaptogyrin 3)
- GRB10 (growth factor receptor bound protein 10)
- GPX3 (glutathione peroxidase 3)
- NKX2-1 (NK2 homeobox 1)
- FOLR1 (folate receptor alpha)
- ANXA3 (annexin A3)
- EPCAM (epithelial cell adhesion molecule)
- SFTPB (surfactant protein B)
- OLFM4 (olfactomedin 4)
- FAM171A1 (family with sequence similarity 171 member A1)
- LGALS3BP (galectin 3 binding protein)
- CYP4B1 (cytochrome P450 family 4 subfamily B member 1)
- CCN2 (cellular communication network factor 2)
- MT1M (metallothionein 1M)

Down-regulated or lower (55):
- ZMIZ1 (zinc finger MIZ-type containing 1)
- BAZ1A (bromodomain adjacent to zinc finger domain 1A)
- HOXC6 (homeobox C6)
- CKAP4 (cytoskeleton associated protein 4)
- TCF4 (transcription factor 4)
- RNMT (RNA guanine-7 methyltransferase)
- APPBP2 (amyloid beta precursor protein binding protein 2)
- DKK1 (dickkopf Wnt signaling pathway inhibitor 1)
- RND3 (Rho family GTPase 3)
- RPL31 (ribosomal protein L31)
- PDZK1 (PDZ domain containing 1)
- STC2 (stanniocalcin 2)
- LAMA3 (laminin subunit alpha 3)
- TSPAN5 (tetraspanin 5)
- CNOT4 (CCR4-NOT transcription complex subunit 4)
- GATM (glycine amidinotransferase)
- ANPEP (alanyl aminopeptidase, membrane)
- MREG (melanoregulin)
- ANKRD36B (ankyrin repeat domain 36B)
- COL1A2 (collagen type I alpha 2 chain)
- EMX2 (empty spiracles homeobox 2)
- CLU (clusterin)
- DICER1 (dicer 1, ribonuclease III)
- SPRR3 (small proline rich protein 3)
- GOLGA8B (golgin A8 family member B)
- TOR1A (torsin family 1 member A)
- CADPS2 (calcium dependent secretion activator 2)
- AMIGO2 (adhesion molecule with Ig like domain 2)
- SCGB2A2 (secretoglobin family 2A member 2)
- CDK12 (cyclin dependent kinase 12)
- DHRS2 (dehydrogenase/reductase 2)
- MGP (matrix Gla protein)
- MED13 (mediator complex subunit 13)
- ZDHHC6 (zDHHC palmitoyltransferase 6)
- CCNF (cyclin F)
- USP34 (ubiquitin specific peptidase 34)
- CX3CR1 (C-X3-C motif chemokine receptor 1)
- BLNK (B cell linker)
- PDCD6 (programmed cell death 6)
- CTSZ (cathepsin Z)
- ARID5B (AT-rich interaction domain 5B)
- TPM4 (tropomyosin 4)
- PODXL (podocalyxin like)
- NRN1 (neuritin 1)
- CEMIP2 (cell migration inducing hyaluronidase 2)
- NUP62 (nucleoporin 62)
- HPGD (15-hydroxyprostaglandin dehydrogenase)
- SLC38A1 (solute carrier family 38 member 1)
- CD200 (CD200 molecule)
- CRIM1 (cysteine rich transmembrane BMP regulator 1)
- PEG3 (paternally expressed 3)
- PXDN (peroxidasin)
- GOLGA8A (golgin A8 family member A)
- CA12 (carbonic anhydrase 12)
- KRT7 (keratin 7)
